Organism: Homo sapiens
Source: Enrichr library LINCS L1000 Chem Pert
Set type: genes differentially expressed after treatment with a drug or compound
Resource: https://clue.io/

Up-regulated or higher (116):
- DNPH1 (2'-deoxynucleoside 5'-phosphate N-hydrolase 1)
- CEP72 (centrosomal protein 72)
- ABCD3 (ATP binding cassette subfamily D member 3)
- GABRB3 (gamma-aminobutyric acid type A receptor subunit beta3)
- HTT (huntingtin)
- FSTL3 (follistatin like 3)
- OGG1 (8-oxoguanine DNA glycosylase)
- ASMT (acetylserotonin O-methyltransferase)
- LMX1B (LIM homeobox transcription factor 1 beta)
- CLEC7A (C-type lectin domain containing 7A)
- LINC00339 (long independently transcribed non-coding RNA 339)
- TG (thyroglobulin)
- PMAIP1 (phorbol-12-myristate-13-acetate-induced protein 1)
- SNTB2 (syntrophin beta 2)
- KNOP1 (lysine rich nucleolar protein 1)
- BOP1 (BOP1 ribosomal biogenesis factor)
- B9D2 (B9 domain containing 2)
- BAHCC1 (BAH domain and coiled-coil containing 1)
- PPIA (peptidylprolyl isomerase A)
- LILRB3 (leukocyte immunoglobulin like receptor B3)
- KRT10 (keratin 10)
- HHLA1 (HHLA1 neighbor of OC90)
- ANK2 (ankyrin 2)
- NRG1 (neuregulin 1)
- TMEM106C (transmembrane protein 106C)
- MST1R (macrophage stimulating 1 receptor)
- RAB3GAP2 (RAB3 GTPase activating non-catalytic protein subunit 2)
- FAM215A (family with sequence similarity 215 member A)
- ARL6IP1 (ARL6 interacting reticulophagy regulator 1)
- KLRC3 (killer cell lectin like receptor C3)
- EIF3M (eukaryotic translation initiation factor 3 subunit M)
- CD8B (CD8 subunit beta)
- OR2W1 (olfactory receptor family 2 subfamily W member 1)
- C11orf71 (chromosome 11 open reading frame 71)
- ATP6V0E1 (ATPase H+ transporting V0 subunit e1)
- CYB5R4 (cytochrome b5 reductase 4)
- SEC61A2 (SEC61 translocon subunit alpha 2)
- SLC66A2 (solute carrier family 66 member 2)
- SMYD3 (SET and MYND domain containing 3)
- INHBE (inhibin subunit beta E)
- ATP8A1 (ATPase phospholipid transporting 8A1)
- TRAM2 (translocation associated membrane protein 2)
- PDLIM4 (PDZ and LIM domain 4)
- ZNF79 (zinc finger protein 79)
- ZNF783 (zinc finger protein 783)
- NRP2 (neuropilin 2)
- BLZF1 (basic leucine zipper nuclear factor 1)
- PTPN21 (protein tyrosine phosphatase non-receptor type 21)
- CNOT4 (CCR4-NOT transcription complex subunit 4)
- APOOL (apolipoprotein O like)
- DRG1 (developmentally regulated GTP binding protein 1)
- BUB1 (BUB1 mitotic checkpoint serine/threonine kinase)
- CREB3L1 (cAMP responsive element binding protein 3 like 1)
- ASAH1 (N-acylsphingosine amidohydrolase 1)
- IFNA2 (interferon alpha 2)
- NPR2 (natriuretic peptide receptor 2)
- MFNG (MFNG O-fucosylpeptide 3-beta-N-acetylglucosaminyltransferase)
- EIF5A (eukaryotic translation initiation factor 5A)
- CCND2 (cyclin D2)
- SGF29 (SAGA complex associated factor 29)
- ZNHIT3 (zinc finger HIT-type containing 3)
- BARD1 (BRCA1 associated RING domain 1)
- RASA1 (RAS p21 protein activator 1)
- DSP (desmoplakin)
- HLTF (helicase like transcription factor)
- OAZ2 (ornithine decarboxylase antizyme 2)
- CLN8 (CLN8 transmembrane ER and ERGIC protein)
- PTPN22 (protein tyrosine phosphatase non-receptor type 22)
- ZNHIT2 (zinc finger HIT-type containing 2)
- JAG1 (jagged canonical Notch ligand 1)
- BCLAF1 (BCL2 associated transcription factor 1)
- DDX31 (DEAD-box helicase 31)
- B4GALT7 (beta-1,4-galactosyltransferase 7)
- PGRMC1 (progesterone receptor membrane component 1)
- PCBP2 (poly(rC) binding protein 2)
- CENPN (centromere protein N)
- NUSAP1 (nucleolar and spindle associated protein 1)
- AIPL1 (AIP like 1 HSP90 co-chaperone)
- GABBR2 (gamma-aminobutyric acid type B receptor subunit 2)
- ZNHIT6 (zinc finger HIT-type containing 6)
- CGGBP1 (CGG triplet repeat binding protein 1)
- XPNPEP2 (X-prolyl aminopeptidase 2)
- BRD3OS (BRD3 opposite strand)
- FBXW10B (F-box and WD repeat domain containing 10B)
- PPFIBP2 (PPFIB scaffold protein 2)
- TOX4 (TOX high mobility group box family member 4)
- PVR (PVR cell adhesion molecule)
- BMP8B (bone morphogenetic protein 8b)
- ATP5MG (ATP synthase membrane subunit g)
- ZNF787 (zinc finger protein 787)
- CLCA2 (chloride channel accessory 2)
- ATP2B1 (ATPase plasma membrane Ca2+ transporting 1)
- LCMT1 (leucine carboxyl methyltransferase 1)
- GCAT (glycine C-acetyltransferase)
- ACSL5 (acyl-CoA synthetase long chain family member 5)
- CEP135 (centrosomal protein 135)
- IVD (isovaleryl-CoA dehydrogenase)
- LCOR (ligand dependent nuclear receptor corepressor)
- ERAP1 (endoplasmic reticulum aminopeptidase 1)
- CHD8 (chromodomain helicase DNA binding protein 8)
- ELAVL2 (ELAV like RNA binding protein 2)
- BBS4 (Bardet-Biedl syndrome 4)
- PDE4DIP (phosphodiesterase 4D interacting protein)
- ADAM18 (ADAM metallopeptidase domain 18)
- HLF (HLF transcription factor, PAR bZIP family member)
- CLCNKB (chloride voltage-gated channel Kb)
- AP3D1 (adaptor related protein complex 3 subunit delta 1)
- KCNJ1 (potassium inwardly rectifying channel subfamily J member 1)
- NR2E3 (nuclear receptor subfamily 2 group E member 3)
- GORASP2 (golgi reassembly stacking protein 2)
- NRP1 (neuropilin 1)
- ARHGAP32 (Rho GTPase activating protein 32)
- IL22RA1 (interleukin 22 receptor subunit alpha 1)
- GUF1 (GTP binding elongation factor GUF1)
- BID (BH3 interacting domain death agonist)
- LAMA4 (laminin subunit alpha 4)

Down-regulated or lower (86):
ACSBG1, ADAM28, AKIRIN2-AS1, ALPG, ALX3, ANKRA2, AOX1, ARFGAP1, ARHGEF2, ARID4B, ASPH, AXIN1, BCKDHB, BEX4, BGN, BTD, C3, CASP1, CCL8, CCNH, CDC23, CDH3, CDK9, CDKN1A, CDS1,
CENPC, CENPS, CETN3, CHST3, CILP, CNGB1, COPS2, COPS8, CRTAP, CTF1, CXCR4, CYP1A2, CYP4A11, DMC1, DYNLT3, EML3, EPOR, FGA, FGF8, FKBP1A, GALE, GATA2, GRB10, HSPA9, HUS1,
IGF2BP2, IL6ST, ILK, INO80B, JMJD7, KAT6A, KDM5A, KEAP1, LGALS8, MAN2B1, MAPKBP1, MEAK7, MICALL1, MSX1, MVB12B, MYCBP2, NPAS2, NPFF, NPFFR1, OSBPL7, PARP1, PRKAR1A, PRPF4, RAI14, RFC2,
SGCB, SINHCAF, SLC19A4P, SYTL2, TAF6, TCEA2, TCF3, TOP2A, TPI1, TUBB6, XRCC4

Gene set: CPC006 NCIH1694 6H-emetine dihydrochloride hydrate (74)-0.63
